Organism: Homo sapiens
Source: Enrichr library LINCS L1000 Chem Pert
Set type: genes differentially expressed after treatment with a drug or compound
Resource: https://clue.io/

Up-regulated or higher (69):
- ABHD4 (abhydrolase domain containing 4, N-acyl phospholipase B)
- ADIRF (adipogenesis regulatory factor)
- AKR1B10 (aldo-keto reductase family 1 member B10)
- AKR1C1 (aldo-keto reductase family 1 member C1)
- AKR1C2 (aldo-keto reductase family 1 member C2)
- ALDH1A1 (aldehyde dehydrogenase 1 family member A1)
- ALDH3A1 (aldehyde dehydrogenase 3 family member A1)
- ASCL1 (achaete-scute family bHLH transcription factor 1)
- BAG2 (BAG cochaperone 2)
- BCAT1 (branched chain amino acid transaminase 1)
- CD52 (CD52 molecule)
- CES1 (carboxylesterase 1)
- CHMP1B (charged multivesicular body protein 1B)
- COTL1 (coactosin like F-actin binding protein 1)
- CTH (cystathionine gamma-lyase)
- CXCL13 (C-X-C motif chemokine ligand 13)
- CXCL5 (C-X-C motif chemokine ligand 5)
- CYP1A1 (cytochrome P450 family 1 subfamily A member 1)
- CYP1B1 (cytochrome P450 family 1 subfamily B member 1)
- DDIT4 (DNA damage inducible transcript 4)
- DNAJC12 (DnaJ heat shock protein family (Hsp40) member C12)
- ERG (ETS transcription factor ERG)
- FAH (fumarylacetoacetate hydrolase)
- GABARAPL1 (GABA type A receptor associated protein like 1)
- GABRP (gamma-aminobutyric acid type A receptor subunit pi)
- GCLM (glutamate-cysteine ligase modifier subunit)
- GOLM1 (golgi membrane protein 1)
- GPX2 (glutathione peroxidase 2)
- GREM1 (gremlin 1, DAN family BMP antagonist)
- HERPUD1 (homocysteine inducible ER protein with ubiquitin like domain 1)
- HMOX1 (heme oxygenase 1)
- HSPA1A (heat shock protein family A (Hsp70) member 1A)
- ID1 (inhibitor of DNA binding 1)
- ID2 (inhibitor of DNA binding 2)
- INSM1 (INSM transcriptional repressor 1)
- LIMS1 (LIM zinc finger domain containing 1)
- LPAR1 (lysophosphatidic acid receptor 1)
- LRRFIP1 (LRR binding FLII interacting protein 1)
- LSP1 (lymphocyte specific protein 1)
- MME (membrane metalloendopeptidase)
- MSX1 (msh homeobox 1)
- NQO1 (NAD(P)H quinone dehydrogenase 1)
- PDLIM5 (PDZ and LIM domain 5)
- PECR (peroxisomal trans-2-enoyl-CoA reductase)
- PIR (pirin)
- PLPP3 (phospholipid phosphatase 3)
- PRKCH (protein kinase C eta)
- RAB9A (RAB9A, member RAS oncogene family)
- RAP1GAP (RAP1 GTPase activating protein)
- SERPINE1 (serpin family E member 1)
- SFN (stratifin)
- SIX1 (SIX homeobox 1)
- SLC38A6 (solute carrier family 38 member 6)
- SLC5A6 (solute carrier family 5 member 6)
- SLC7A11 (solute carrier family 7 member 11)
- SORBS2 (sorbin and SH3 domain containing 2)
- SPP1 (secreted phosphoprotein 1)
- SRC (SRC proto-oncogene, non-receptor tyrosine kinase)
- TBC1D8 (TBC1 domain family member 8)
- TCIM (transcriptional and immune response regulator)
- TOB1 (transducer of ERBB2, 1)
- TSKU (tsukushi, small leucine rich proteoglycan)
- TUSC3 (tumor suppressor candidate 3)
- TXN (thioredoxin)
- TXNRD1 (thioredoxin reductase 1)
- UCHL1 (ubiquitin C-terminal hydrolase L1)
- VAT1 (vesicle amine transport 1)
- WIPI1 (WD repeat domain, phosphoinositide interacting 1)
- ZFAND5 (zinc finger AN1-type containing 5)

Down-regulated or lower (60):
- ALCAM (activated leukocyte cell adhesion molecule)
- APOA1 (apolipoprotein A1)
- BIRC5 (baculoviral IAP repeat containing 5)
- CCNB1 (cyclin B1)
- CD24 (CD24 molecule)
- COL1A2 (collagen type I alpha 2 chain)
- CX3CR1 (C-X3-C motif chemokine receptor 1)
- DHCR24 (24-dehydrocholesterol reductase)
- EFNB2 (ephrin B2)
- ENC1 (ectodermal-neural cortex 1)
- FGFR4 (fibroblast growth factor receptor 4)
- FGL2 (fibrinogen like 2)
- GDPD5 (glycerophosphodiester phosphodiesterase domain containing 5)
- GGH (gamma-glutamyl hydrolase)
- H2AX (H2A.X variant histone)
- H4C3 (H4 clustered histone 3)
- HMGCS1 (3-hydroxy-3-methylglutaryl-CoA synthase 1)
- IGFBP7 (insulin like growth factor binding protein 7)
- IGL (immunoglobulin lambda locus)
- IL13RA2 (interleukin 13 receptor subunit alpha 2)
- LMNB1 (lamin B1)
- MACF1 (microtubule actin crosslinking factor 1)
- MAP4K4 (mitogen-activated protein kinase kinase kinase kinase 4)
- MELK (maternal embryonic leucine zipper kinase)
- MYB (MYB proto-oncogene, transcription factor)
- NMU (neuromedin U)
- P3H2 (prolyl 3-hydroxylase 2)
- PLAT (plasminogen activator, tissue type)
- PLK2 (polo like kinase 2)
- POSTN (periostin)
- PPIC (peptidylprolyl isomerase C)
- PRC1 (protein regulator of cytokinesis 1)
- PSRC1 (proline and serine rich coiled-coil 1)
- PTGER4 (prostaglandin E receptor 4)
- PTN (pleiotrophin)
- PTTG1 (PTTG1 regulator of sister chromatid separation, securin)
- RACGAP1 (Rac GTPase activating protein 1)
- REEP1 (receptor accessory protein 1)
- RGS5 (regulator of G protein signaling 5)
- RHOBTB3 (Rho related BTB domain containing 3)
- RTN1 (reticulon 1)
- RUBCNL (rubicon like autophagy enhancer)
- SCD (stearoyl-CoA desaturase)
- SKP2 (S-phase kinase associated protein 2)
- SOX11 (SRY-box transcription factor 11)
- SPARC (secreted protein acidic and cysteine rich)
- SRSF6 (serine and arginine rich splicing factor 6)
- STMN1 (stathmin 1)
- SVIL (supervillin)
- TCF4 (transcription factor 4)
- TNFSF10 (TNF superfamily member 10)
- TOP2A (DNA topoisomerase II alpha)
- TTN (titin)
- TYRP1 (tyrosinase related protein 1)
- UBE2C (ubiquitin conjugating enzyme E2 C)
- UBE2S (ubiquitin conjugating enzyme E2 S)
- VCAN (versican)
- VSNL1 (visinin like 1)
- ZNF91 (zinc finger protein 91)
- ZWINT (ZW10 interacting kinetochore protein)

Set: LJP008 HEPG2 24H-CTB-10
